Locuses With Increased DNA Methylation In Parietal Lobe Region Of HD Vs Control GSE72778
Mus musculus, Enrichr library HDSigDB Mouse 2021

Study: GSE72778
Set type: gene signatures collected for Huntington's disease research
Resource: https://www.hdinhd.org/

Genes (68):
- Zc3h18 (zinc finger CCCH-type containing 18)
- Usp27x (ubiquitin specific peptidase 27, X chromosome)
- Dll1 (delta like canonical Notch ligand 1)
- Fabp3 (fatty acid binding protein 3, muscle and heart)
- Ireb2 (iron responsive element binding protein 2)
- Esyt2 (extended synaptotagmin-like protein 2)
- Gnao1 (guanine nucleotide binding protein, alpha O)
- Hoxa4 (homeobox A4)
- Ddx3y (DEAD box helicase 3, Y-linked)
- Clptm1 (cleft lip and palate associated transmembrane protein 1)
- Dio2 (deiodinase, iodothyronine, type II)
- B3gnt3 (UDP-GlcNAc:betaGal beta-1,3-N-acetylglucosaminyltransferase 3)
- Wnt6 (WNT family member 6)
- L3hypdh (L-3-hydroxyproline dehydratase (trans-))
- Igf2 (insulin-like growth factor 2)
- Sox18 (SRY (sex determining region Y)-box 18)
- Xk (X-linked Kx blood group antigen, Kell and VPS13A binding protein)
- Ier3 (immediate early response 3)
- Nmnat3 (nicotinamide nucleotide adenylyltransferase 3)
- Ttc23 (tetratricopeptide repeat domain 23)
- Lingo3 (leucine rich repeat and Ig domain containing 3)
- Ldoc1 (regulator of NFKB signaling)
- Slc25a44 (solute carrier family 25, member 44)
- Pgrmc1 (progesterone receptor membrane component 1)
- Dpysl4 (dihydropyrimidinase-like 4)
- Dnajc8 (DnaJ heat shock protein family (Hsp40) member C8)
- Ptprn (protein tyrosine phosphatase receptor type N)
- Slc8a1 (solute carrier family 8 (sodium/calcium exchanger), member 1)
- Padi2 (peptidyl arginine deiminase, type II)
- Kctd5 (potassium channel tetramerisation domain containing 5)
- Wdr90 (WD repeat domain 90)
- Adck2 (aarF domain containing kinase 2)
- Ptprn2 (protein tyrosine phosphatase receptor type N polypeptide 2)
- Scgn (secretagogin, EF-hand calcium binding protein)
- Ncor2 (nuclear receptor co-repressor 2)
- Nfic (nuclear factor I/C)
- Hs6st2 (heparan sulfate 6-O-sulfotransferase 2)
- Adgrl3 (adhesion G protein-coupled receptor L3)
- Sfrp5 (secreted frizzled-related sequence protein 5)
- Npy (neuropeptide Y)
- Mir488 (microRNA 488)
- Mapt (microtubule-associated protein tau)
- Gcat (glycine C-acetyltransferase (2-amino-3-ketobutyrate-coenzyme A ligase))
- C1ql1 (complement component 1, q subcomponent-like 1)
- Emp3 (epithelial membrane protein 3)
- Taf7l2 (Taf7l2)
- Cntnap2 (contactin associated protein-like 2)
- Baalc (brain and acute leukemia, cytoplasmic)
- Rev3l (REV3 like, DNA directed polymerase zeta catalytic subunit)
- Ddo (D-aspartate oxidase)
- Ctnna2 (catenin alpha 2)
- Tsen15 (tRNA splicing endonuclease subunit 15)
- Fxyd7 (FXYD domain-containing ion transport regulator 7)
- Triobp (TRIO and F-actin binding protein)
- Cd99l2 (CD99 antigen-like 2)
- Map2k1 (mitogen-activated protein kinase kinase 1)
- Art5 (ADP-ribosyltransferase 5)
- Tspyl5 (testis-specific protein, Y-encoded-like 5)
- Fmc1 (formation of mitochondrial complex V assembly factor 1)
- Sack1b (scaffolding CK1 anchoring protein B)
- Slc25a5 (solute carrier family 25 (mitochondrial carrier, adenine nucleotide translocator), member 5)
- Snrnp40 (small nuclear ribonucleoprotein 40 (U5))
- Ddx3x (DEAD box helicase 3, X-linked)
- Astn1 (astrotactin 1)
- Rnf39 (ring finger protein 39)
- Sln (sarcolipin)
- Rftn1 (raftlin lipid raft linker 1)
- Ebf3 (early B cell factor 3)
